pentolonium-4699
Homo sapiens, Harmonizome dataset CMAP Signatures of Differentially Expressed Genes for Small Molecules

Set type: small molecule perturbation
Association: gene-small molecule associations by differential expression of gene following small molecule perturbation
Measurement: gene expression by microarray

Increased expression (99):
DSC2, CD47, IKZF1, MTMR2, CD34, DLEU2, OSBP2, MYB, DGAT1, PATZ1, NFKBIL1, PAOX, GALC, GM2A, MORC1, ZKSCAN3, UNC5B, PCDHB12, NME5, SYN2, GID4, SVEP1, ANAPC13, RIMS2, EDRF1,
RUNX1T1, CHRNA9, TAPBP, PRKD3, CHST3, RRAGB, GULP1, DCAF11, C10orf95, RBFOX1, BTG2, GIT2, SCAND2P, CDC42, SCAMP1, TMLHE, RASGRP2, CALML5, NR6A1, FN1, ZNF174, SPRR3, CEMIP, GNA13, QKI,
WFDC2, NUDT4, MAFF, SLCO2B1, LPIN1, COMMD10, PDPR, ATN1, KITLG, ADGRG2, TRIM23, PRKCA, OSGIN2, SFRP4, PLK4, MAU2, SPCS3, HR, YIPF4, NUDT18, CSTF2T, SPINK4, RASAL2, RRN3P1, SSBP2,
INCENP, APOLD1, TAF9B, RRM1, FH, DOK4, GDAP1, MBTPS2, GPATCH4, RXRB, RBBP9, CXCR4, TCP11L1, PIK3IP1, GNAS, PSG1, PVR, CCDC121, INHBA, CDC14A, ANGEL2, ADAM15, SLC20A2, SLC3A1

Decreased expression (97):
- CLCN6 (Cl-/H+ antiporter 6)
- MTA2 (metastasis associated 1 family member 2)
- BCL9 (BCL9 transcription coactivator)
- USP36 (ubiquitin specific peptidase 36)
- SLC12A5 (solute carrier family 12 member 5)
- SCN1B (sodium voltage-gated channel beta subunit 1)
- HSPB6 (heat shock protein family B (small) member 6)
- HOXC8 (homeobox C8)
- N4BP3 (NEDD4 binding protein 3)
- ZBTB22 (zinc finger and BTB domain containing 22)
- CYP4F11 (cytochrome P450 family 4 subfamily F member 11)
- VASH2 (vasohibin 2)
- TNFSF9 (TNF superfamily member 9)
- VIM (vimentin)
- OTUB2 (OTU deubiquitinase, ubiquitin aldehyde binding 2)
- ARC (activity regulated cytoskeleton associated protein)
- SDC3 (syndecan 3)
- TMEM212 (transmembrane protein 212)
- PDE6B (phosphodiesterase 6B)
- WDR19 (WD repeat domain 19)
- TRPV1 (transient receptor potential cation channel subfamily V member 1)
- USP20 (ubiquitin specific peptidase 20)
- NUP62CL (nucleoporin 62 C-terminal like)
- CORO7 (coronin 7)
- SLC2A6 (solute carrier family 2 member 6)
- POM121 (POM121 transmembrane nucleoporin)
- BFSP1 (beaded filament structural protein 1)
- CAPRIN2 (caprin family member 2)
- EXD3 (exonuclease 3'-5' domain containing 3)
- H2AC13 (H2A clustered histone 13)
- PHLPP1 (PH domain and leucine rich repeat protein phosphatase 1)
- ZNF747 (zinc finger protein 747)
- KDM5C (lysine demethylase 5C)
- TMEM132A (transmembrane protein 132A)
- MACF1 (microtubule actin crosslinking factor 1)
- POLM (DNA polymerase mu)
- ZNF652 (zinc finger protein 652)
- HDAC5 (histone deacetylase 5)
- STAG3L1 (STAG3 cohesin complex component like 1 (pseudogene))
- TUBB2B (tubulin beta 2B class IIb)
- CINP (cyclin dependent kinase 2 interacting protein)
- GUSBP3 (GUSB pseudogene 3)
- KPNA5 (karyopherin subunit alpha 5)
- HAMP (hepcidin antimicrobial peptide)
- S100A9 (S100 calcium binding protein A9)
- NAG18
- SPTLC3 (serine palmitoyltransferase long chain base subunit 3)
- ABCC4 (ATP binding cassette subfamily C member 4 (PEL blood group))
- STEAP4 (STEAP4 metalloreductase)
- DSPP (dentin sialophosphoprotein)
- FBXW7 (F-box and WD repeat domain containing 7)
- TNRC6B (trinucleotide repeat containing adaptor 6B)
- TIGD6 (tigger transposable element derived 6)
- H2BC15 (H2B clustered histone 15)
- ZNF665 (zinc finger protein 665)
- NACA2 (nascent polypeptide associated complex subunit alpha 2)
- FLJ21369
- JHY (junctional cadherin complex regulator)
- TUT1 (terminal uridylyl transferase 1, U6 snRNA-specific)
- TICAM1 (TIR domain containing adaptor molecule 1)
- DEAF1 (DEAF1 transcription factor)
- ALPK1 (alpha kinase 1)
- MYLK (myosin light chain kinase)
- GINS4 (GINS complex subunit 4)
- FLJ22184
- ABCA12 (ATP binding cassette subfamily A member 12)
- MAB21L4 (mab-21 like 4)
- SPINK5 (serine peptidase inhibitor Kazal type 5)
- NEUROD1 (neuronal differentiation 1)
- ADGRE5 (adhesion G protein-coupled receptor E5)
- DDX6 (DEAD-box helicase 6)
- PDE6C (phosphodiesterase 6C)
- BPGM (bisphosphoglycerate mutase)
- NAA80 (N-alpha-acetyltransferase 80, NatH catalytic subunit)
- VAV1 (vav guanine nucleotide exchange factor 1)
- H2AC18 (H2A clustered histone 18)
- XKR8 (XK related 8)
- RELB (RELB proto-oncogene, NF-kB subunit)
- MACO1 (macoilin 1)
- DTX2 (deltex E3 ubiquitin ligase 2)
- FAM131A (family with sequence similarity 131 member A)
- EYA3 (EYA transcriptional coactivator and phosphatase 3)
- FANCE (FA complementation group E)
- STAG3 (STAG3 cohesin complex component)
- GPC3 (glypican 3)
- CCZ1B (CCZ1B vacuolar protein trafficking and biogenesis associated)
- SLC9A2 (solute carrier family 9 member A2)
- ARHGAP4 (Rho GTPase activating protein 4)
- MFSD11 (major facilitator superfamily domain containing 11)
- ZC3H3 (zinc finger CCCH-type containing 3)
- UBQLN4 (ubiquilin 4)
- CRY2 (cryptochrome circadian regulator 2)
- SLC16A10 (solute carrier family 16 member 10)
- JMJD4 (jumonji domain containing 4)
- KIAA0319L (KIAA0319 like)
- DDX54 (DEAD-box helicase 54)
- NHERF2 (NHERF family PDZ scaffold protein 2)
